Organism: Homo sapiens
Source: Harmonizome dataset Carcinogenome Chemical Perturbation Carcinogenicity Signatures
Set type: small molecule perturbation
Association: gene-small molecule perturbation associations by differential expression of gene following small molecule perturbation
Measurement: gene expression by L1000 assay

Increased expression (9):
ABCC5, ZBTB35, PTGS2, HMOX1, EDEM1, STAP2, ZW10, ST6GALNAC2, FIS1

Decreased expression (13):
KRT14, TM9SF3, KIF14, WASHC4, CD81, CDPF1, ACAA1, LRPAP1, HS2ST1, NT5DC2, BAD, PRCP, RGS2

Gene set: CRCGN017_MCF10A.WT.HP_24H:D20
2-aminofluorene 33.05 um perturbation at 24 h in MCF10A.WT.HP (Carcinogenome)
